CPC006 A375 24H-dl-pdmp-64.0
Homo sapiens, Enrichr library LINCS L1000 Chem Pert

Set type: genes differentially expressed after treatment with a drug or compound
Resource: https://clue.io/

Up-regulated or higher (159):
ABI2, ABI3BP, ACBD3, ACTG1, ADH5, ADRA1D, AKR1C2, ALDH1L1, ALDH3A2, AMACR, ANKMY1, ANP32E, ANXA2P1, ANXA2P2, APPBP2, ARHGAP28, ARHGAP33, ARID4B, ASCL1, ATF1, ATF2, ATP11B, ATXN2L, B4GALT4, BATF,
BAZ2A, BHLHE40, BIRC5, C2CD5, CA12, CACNA1D, CACYBP, CAPRIN1, CBFA2T2, CBLL1, CCDC144A, CDC20, CDH3, CDHR1, CDK2, CDK2AP1, CDKN2D, CDS2, CENPM, CEP68, CEP76, CFAP45, CHRDL1, CHRND, CIZ1,
CLCN7, CLPX, CLTA, CLU, COL1A1, COMMD4, COX5A, CPD, CR2, CRADD, CREB1, CRH, CRISP1, CRTC1, CXCL11, CYP2R1, DAP, DBH, DCAF6, DDR2, DDX18, DDX4, DICER1, DIPK2B, DLGAP1,
DLGAP4, DMPK, DNAJC9, DNMT3L, DSG2, DST, DSTNP2, DTL, DUSP22, EBP, EDA, ELK1, EMC8, ENSA, EP400, EPPK1, EPRS1, EPS15L1, ERLIN1, ETS2, FAM53C, FFAR2, FOXJ2, FOXM1, FZD9,
GAR1, GCLC, GFPT1, GHR, GNB5, GOLGA2, GOLGB1, GPR12, GRAMD2B, GRIN2D, HBB, HERC5, HK2, HMGXB4, HNRNPH3, HUS1, IFT122, IGF1R, IL22RA1, INF2, ING1, IPPK, KBTBD11, KCNA4, KIFC3,
KLHL27, MAPRE3, MIA2, MSH6, MX2, NAXD, NBR1, NOTCH1, NPM1, NR3C1, NSUN5, PDGFRA, PLA2G2E, PLCE1, PLS1, PMM2, PRDM5, PRG4, PTK2B, PTN, RPS5, SCCPDH, SEC63, SF3B4, SMARCA4,
STIMATE, STK10, TAX1BP1, TCF21, TENT4A, TGFB2, TRAP1, TRIM2, ZWINT

Down-regulated or lower (220):
H2AC6, STAT5B, MAPK13, CNOT4, DDX28, DDX5, GGTLC2, CENPA, ARAP3, H2AC8, IFNA2, AP4S1, CACNG1, C22orf31, FKBP1A, FRAT2, BOP1, GIP, TFDP1, CD47, CDKL5, EIF4EBP1, ARL1, H2AC4, CALR,
ADAM5, EVA1B, ASNS, ALOX12B, CDC16, FUBP1, DDOST, ANO10, DLX4, RPN1, CIC, ASB1, ATP6AP2, ACTB, ARHGDIB, ZC2HC1C, ARSB, CEND1, ARL2, BCLAF1, CROCC, GUCY1A2, FBXW4P1, ELF5, FGFR2,
ANKRD13C-DT, ANKRD2, HAMP, ANXA3, ABCC6, CETP, DUSP3, DSCC1, CHD9, ARL3, CLDN9, EPHA4, FOLH1, CES3, GK, GTF2A1, ATP5MJ, DCAKD, ASTN1, OXCT1, ALAD, FLJ11292, ALOX12, KIFBP, ELMO1,
CHRNA6, DPAGT1, DNAH17, TGFBR2, CDC14A, PKLR, GNB3, MYL9, SLC37A4, MAPKAPK5, DENND5A, CDC42EP3, JMJD6, GABPB1, CD84, PRUNE1, FN3KRP, FGF18, H2BC5, COX5B, APAF1, ATP8B4, NENF, FRAT1, CIAO3,
ANKHD1, BCL6, ARSL, CEACAM21, EIF4G1, ANKLE2, MRM2, ARHGEF40, AMD1, CTNNA1, LAGE3, IKBKE, GAS7, SH3BP5, FERMT2, ADRA1A, ARHGEF2, PTPN21, BCAR3, CCNK, H2BC9, CACNG2, CDC6, EIF5A2, ADAM3A,
GNPDA1, GPX7, GPR25, BACH1, PTPRC, CFLAR, H2AZ2, GMPR2, ACTR5, SMYD3, ARMC8, GABRG2, CLDN11, DAXX, ANKRD12, CD86, GFI1B, GML, RNMT, UBE2A, PSME2, HNRNPC, CDH18, RAB31, HMGCS1,
DBN1, LSR, COL4A6, ALLC, LINC00574, GUCA2B, ARIH2, ERI2, ACOT13, FIRRM, ADCK2, COA1, INSIG1, MBNL1, ADGRA2, TOR1A, DEGS1, GPLD1, LRRC41, ADGRE3, FUT2, REEP4, CHRNA4, AMBRA1, TXNL4B,
GMIP, PAFAH1B3, ADCY1, ANXA5, AAK1, PIP4K2B, SACK1E, ARHGAP26, EED, C2CD2, ABHD2, HROB, YJU2, C8A, CDC123, ARHGAP25, NOP14-AS1, AKR1C1, GNAS, APP, AMH, FAM215A, GABRA5, ZNF862, SMC4,
APPBP2, COL5A1, PPP1R13B, TIMM17B, BTN3A1, AOAH, IL1B, WASF3, C7, TRAM2, FAM222B, HAL, ARFIP1, CDHR5, C2, DHRS2, CLEC5A, ANKRD27, FXYD3, PIGB
